# KIAA1549

Organism: Homo sapiens
Source: CM4AI KOLF21J CRISPRi Gene Perturbation Atlas, Harmonizome

Up-regulated genes (210):
ZFHX3 PCDHGA9 PAK5 POP4 OR10AG1 CPSF4L SPINK6 SNU13 NOTUM SERPINA12 TIPRL GBP3 EPOP NKIRAS1 ST18 CYP2C18 FAM110B F7 IL31RA TUBA3C ATOH1 PTGER4 PARP3 NME7 RGCC
RHCG MYMK KCNG1 UPK3A UNCX TUBA1A RLBP1 PSD2 SCLT1 PSMC4 ESYT1 IL19 DSG1 RPS17 TG SLC22A10 PDZRN4 TUBA3D SPATA46 HSBP1 SAP30 HM13 KCNA5 TXNDC8 RGS7BP
CYP2E1 PTTG2 MTERF3 FYB2 RBM20 TTC24 STX11 TAF7L CORO1A HMGB4 CPA2 OR5H14 TMPRSS15 RNASE6 SLC36A2 ZNF556 SEPTIN14 LOC124909439 ZC3H11B TIGD3 PTPRC TAC3 RRAGB PCDHB13 DGCR6
SLC22A16 NFIX BSND ISCA2 GSC2 MKRN3 MYBPC2 TEX52 FRG2C ERICH3 SOX14 AKR1C8 TRPM5 GDF10 RNF17 SPRY3 C22orf31 POTEF MR1 SLC52A1 MAF BMP5 RAB41 MUC13 INSYN1
NUTM2A OOSP4B DPEP2 CACNA2D2 LRRC73 PPM1N RBP4 SPAG8 L1TD1 TRIM49 GRM2 PPP1R2C CMTM2 AGR2 SLC25A2 CAPSL PCDHA13 S100A1 A2M SPDEF IDS LOXL4 PROX2 APOH ID4
RSRC2 CGB7 SF3A1 MAP3K7CL ANKRD30A RNASE9 CACNG3 SAMM50 NLRP14 HLA-DMB NDUFAB1 UBE2L6 PGR MB21D2 IARS1 AMPD1 PIWIL3 IQSEC2 IL1R2 SIX2 BPIFB4 AGT SLC35G6 LAMB4 CCDC87
CEP57L1 ACRBP GDPD4 CHRNB3 WNT10B LMAN1L SLC22A8 GCNT3 PPP1R3G KCNV2 SNX7 ZFP57 GABRA6 NID2 LSM12 CST11 TMEM98 ADAD2 OR1C1 RAB11FIP2 OSR2 TTC34 STRC PARK7 CIMIP2B
SPCS2 UBE2NL GFRA4 SLAMF6 TSPYL6 PRND IL2RA SCRT1 S100A2 GALNT5 EFCAB9 STARD3NL CCR4 NIM1K CLEC18C SLC35G5 VCF1 RTP3 RAD9B LOC124905976 PITHD1 PHTF2 SPINK1 SEC23A CFI
LYLDT1 C2CD4A ANGPTL5 CLDN5 SLC30A10 LMOD3 DNAI3 C1QTNF8 ANGPTL6 SLC22A13
